Vortioxetine_NCI-H460
Homo sapiens, Harmonizome dataset Tahoe Therapeutics Tahoe 100M Perturbation Atlas

Vortioxetine perturbation in NCI-H460 cell line (Tahoe Therapeutics)

Set type: drug perturbation
Association: gene-drug perturbation associations by differential expression of gene following drug perturbation
Measurement: gene expression by RNA-seq

Increased expression (100):
EEF2, RPL4, RPL3, HSP90AA1, LOC112694756, HSPA8, YWHAG, POTEF, DST, MSN, MYH9, HNRNPA1, MCL1, TPM3, ADARB2, SLC2A3, DPP10, RAPH1, CHL1, SRRM2, PDLIM5, INTS6, BRD2, FLNA, HSPA9,
TNIP1, PRELID2, PCDH9, LSAMP, RAD51B, PKM, BMP6, GBE1, AUTS2, ATP1B3, RPS18, SLC2A1, PLK2, HMG20B, NRXN3, HERC4, CRIM1, APLP2, TENM2, LAMB4, PPFIA4, PCBP2, ASXL2, SFPQ, SF3A1,
CNOT1, EEF1A1, CRTC3, C9orf153, PLEC, DNAJC5, ZMIZ1, CTSL, AADAC, HDGF, CSRP1, NCOR2, NONO, RABGGTB, FBXL7, PELP1, KRT19, SLCO4A1, SESTD1, CREB3L2, EIF5, HNRNPA3, PRDX3, PHLDA1, EMC1,
HSP90AB1, NFE2L1, MNT, H1-4, GLRX, EIF4G1, HLA-A, SHC1, GLS2, EEF1A2, PRPF8, SH3PXD2A, KCTD3, BNIP3L, FAT1, GPATCH2, MAFK, PCDH7, WWOX, LAMA5, SPTAN1, CHD1, ITPR3, RPL21, HBS1L

Decreased expression (100):
- HSP90B1 (heat shock protein 90 beta family member 1)
- GAPDH (glyceraldehyde-3-phosphate dehydrogenase)
- PDE4D (phosphodiesterase 4D)
- EFNA5 (ephrin A5)
- NAMPT (nicotinamide phosphoribosyltransferase)
- ZC3HAV1 (zinc finger CCCH-type containing, antiviral 1)
- CDH11 (cadherin 11)
- CYP1B1 (cytochrome P450 family 1 subfamily B member 1)
- SMYD3 (SET and MYND domain containing 3)
- CD55 (CD55 molecule (Cromer blood group))
- ADAMTS6 (ADAM metallopeptidase with thrombospondin type 1 motif 6)
- VIM (vimentin)
- GDA (guanine deaminase)
- SEMA3A (semaphorin 3A)
- PDE10A (phosphodiesterase 10A)
- HSPA5 (heat shock protein family A (Hsp70) member 5)
- CANX (calnexin)
- TMSB10 (thymosin beta 10)
- ELL2 (elongation factor for RNA polymerase II 2)
- PSD3 (pleckstrin and Sec7 domain containing 3)
- FN1 (fibronectin 1)
- TXNRD1 (thioredoxin reductase 1)
- NALF1 (NALCN channel auxiliary factor 1)
- MDM2 (MDM2 proto-oncogene)
- RPLP1 (ribosomal protein lateral stalk subunit P1)
- TRIO (trio Rho guanine nucleotide exchange factor)
- S100A6 (S100 calcium binding protein A6)
- RBMS3 (RNA binding motif single stranded interacting protein 3)
- BASP1 (brain abundant membrane attached signal protein 1)
- MYOF (myoferlin)
- LIMCH1 (LIM and calponin homology domains 1)
- TFPI2 (tissue factor pathway inhibitor 2)
- ASH1L (ASH1 like histone lysine methyltransferase)
- NPAS2 (neuronal PAS domain protein 2)
- COL5A2 (collagen type V alpha 2 chain)
- PTMA (prothymosin alpha)
- PLCB1 (phospholipase C beta 1)
- SERPINE2 (serpin family E member 2)
- PTGR1 (prostaglandin reductase 1)
- SLC7A11 (solute carrier family 7 member 11)
- NCOA7 (nuclear receptor coactivator 7)
- CSGALNACT1 (chondroitin sulfate N-acetylgalactosaminyltransferase 1)
- DGKD (diacylglycerol kinase delta)
- GNAS (GNAS complex locus)
- FTL (ferritin light chain)
- RASSF8 (Ras association domain family member 8)
- SPOCK1 (SPARC (osteonectin), cwcv and kazal like domains proteoglycan 1)
- PLEKHA5 (pleckstrin homology domain containing A5)
- JMJD1C (jumonji domain containing 1C)
- PBX1 (PBX homeobox 1)
- OGA (O-GlcNAcase)
- NUCKS1 (nuclear casein kinase and cyclin dependent kinase substrate 1)
- RPS6 (ribosomal protein S6)
- COL8A1 (collagen type VIII alpha 1 chain)
- MAML3 (mastermind like transcriptional coactivator 3)
- ASPH (aspartate beta-hydroxylase)
- DCBLD2 (discoidin, CUB and LCCL domain containing 2)
- SLC2A13 (solute carrier family 2 member 13)
- WSB1 (WD repeat and SOCS box containing 1)
- RGS2 (regulator of G protein signaling 2)
- STC1 (stanniocalcin 1)
- TM4SF1 (transmembrane 4 L six family member 1)
- NRCAM (neuronal cell adhesion molecule)
- B2M (beta-2-microglobulin)
- SLC7A2 (solute carrier family 7 member 2)
- PCBP3 (poly(rC) binding protein 3)
- ZEB2 (zinc finger E-box binding homeobox 2)
- PHF20 (PHD finger protein 20)
- IGF1R (insulin like growth factor 1 receptor)
- P4HA1 (prolyl 4-hydroxylase subunit alpha 1)
- KMT2C (lysine methyltransferase 2C)
- BMERB1 (bMERB domain containing 1)
- OSMR (oncostatin M receptor)
- NF1 (neurofibromin 1)
- IGFBP3 (insulin like growth factor binding protein 3)
- RPS24 (ribosomal protein S24)
- MT2A (metallothionein 2A)
- HSPD1 (heat shock protein family D (Hsp60) member 1)
- RPL12 (ribosomal protein L12)
- ESYT2 (extended synaptotagmin 2)
- LMAN1 (lectin, mannose binding 1)
- TBXT (T-box transcription factor T)
- SRGN (serglycin)
- NAP1L1 (nucleosome assembly protein 1 like 1)
- COL4A5 (collagen type IV alpha 5 chain)
- IGF2BP3 (insulin like growth factor 2 mRNA binding protein 3)
- PITPNC1 (phosphatidylinositol transfer protein cytoplasmic 1)
- PM20D1 (peptidase M20 domain containing 1)
- KYNU (kynureninase)
- TPT1 (tumor protein, translationally-controlled 1)
- SRPK2 (SRSF protein kinase 2)
- PABPC1 (poly(A) binding protein cytoplasmic 1)
- DOCK4 (dedicator of cytokinesis 4)
- RPL35A (ribosomal protein L35a)
- ZMYND8 (zinc finger MYND-type containing 8)
- AGAP1 (ArfGAP with GTPase domain, ankyrin repeat and PH domain 1)
- MON2 (MON2 regulator of endosome-to-Golgi trafficking)
- TGFBI (transforming growth factor beta induced)
- BIRC6 (baculoviral IAP repeat containing 6)
- S100A10 (S100 calcium binding protein A10)
